Organism: Mus musculus
Source: KnockTF
Method: differential expression after knockdown or knockout of a transcription factor or cofactor; direction is not given

Most changed genes, in the source's order (200):
Nr4a1 Rps14 Rpl41 Hba-a2 Ppia Rpl37a S100a9 Rps20 Fau Exosc2 Rpl32 Rpl35 Rpl9 Rps5 Rpl10a Rpl10 Rpl37 Ctla2a Rplp2 Rps8 Uba52 Rpl34 Rpl19 Rps23 Jund
Rpl12 Actb Rps27 Rps16 Rps26 Atf4 Tuba1b Vpreb1a Eif1 Rpl36 Rps13 Rps12 Rps28 Dntt Ubc Crip1 Fth1 Rplp1 Snrpg Erdr1x Rpl38 Rps15 Nfkbia Gm8580 Rps29
Rps18 Rgs2 Rps27a 1600029O15Rik Atp5f1e Stmn1 Rps24 Ubb Rpl29 Rps21 Rps19 Zfp36l2 Rps10 Slc10a1 Egfl7 Zfp628 Tmt1a2 Rpl3 Pebp1 Vpreb3 Rpl26 Rpl31 Ifitm1 Oaz1 Rpl15
Rps9 Ptpn18 Spag7 Ctla2b Cox6a1 Chchd10 S100a8 Rps25 Hba-a1 Ftl1 Tpt1 Rpl4 Rpl27a Rpl11 Hbb-b1 Fos Rpl22 Klf6 Rpl27 Cox4i1 Tuba1c Zfp622 Mpo Zfp408 Hspa5
Hmgb2 Hsp90ab1 Sema4c Rps2 1700097N02Rik Dusp2 Blnk Pde4c Dnase2a Cox7b Muc13 Nme2 Uqcrh Rgs1 Csrp1 Ppp1ca Hint1 Rps6 Hccs Gng5 Synrg Mgl2 Csrnp1 Rpl35a Rpl39
Pbld1 Mgat1 Eif3l Cd63 Elk1 Med16 Rps11 Rps7 Pde2a Gm5766 Taldo1 Rpl18 Rpl22l1 Aldoa Mrpl33 Rps15a Zfp658 Pcbp1 Pnrc1 Rpsa Prpf8 Lyl1 Msh2 Rpl24 Rpl23
Gm5779 Rpl7a Bfsp2 Rps27l Nfkbid Ubtf Msh6 Kctd14 Erh Rpn2 Rplp0 Psmb10 Ndufa2 Meis1 Pak4 Jun Ndufb7 Slc3a2 Skint7 Tsc22d1 Lsm7 Rps6ka1 Ndufb8 Naca Atp5mf
Ifi27l2a Srgn BC028528 Ddb1 Snrpe H3f3b Numa1 Rpl18a Gm6548 Sec61g Gm15421 Myb Csf3r Creb5 Atp5f1a Mcl1 Atp5mc2 Siglech Plac8 Ttc38 Cd79b Rpl13a Bfar H2-D1 Hspa8

Perturbed factor: Ezh2 (DataSet_11_220)
